# BRD-K48478472

Organism: Homo sapiens
Source: Harmonizome dataset LINCS L1000 CMAP Chemical Perturbation Consensus Signatures
Set type: small molecule perturbation
Association: gene-small molecule associations by differential expression of gene following small molecule perturbation
Measurement: gene expression by L1000 assay

Increased expression (66):
KIF14 SCRN1 ASPM OLFM1 GTSE1 CENPF MRPL36 AURKB CKS2 RABGAP1 SV2B DBF4B KIF23 ITM2A KPNA2 PTCH2 SERPINE2 CACYBP PLSCR1 WHRN FMO1 POLQ SNAP25 PRC1 CCR7
CHST1 L1CAM MAP7 KIF18A GCM1 CHD9 PRMT8 ADAMTS8 RAMP3 CENPM CACNA1G SOX13 PCSK2 LRP8 KIF11 ORC6 DDX56 BORA KIF15 SLC27A6 BUB1 HJURP CHGA HNRNPAB SPATS2L
DDX39A CEP55 POLA2 SPEN RASGRP3 MKI67 SDCBP ATXN2L SPAG5 PTTG3P TCF25 CCT4 HSPD1 KIF20B ZFR2 B3GALNT1

Decreased expression (67):
FASTKD5 NFATC3 SMAD3 GPRIN2 MARCO MED13L AGO4 DSCR4 MOGAT2 MT2A TAS2R1 MKKS RNF122 GSTM4 ST7L HMOX1 TFCP2L1 MT1X SNRNP35 CCDC71 MASP1 DHCR24 LINC00667 ARVCF DDO
CNR2 H2BC13 GRAMD1C CR1 GOLM1 CCL18 PHF20 PSME1 ALX3 GON4L CRYGB NCF2 ACVR1B CHD2 ACAD10 TAF5L ALS2CL LPIN2 LILRB2 CTSE VAPA HOXC11 PINK1 SLC25A30 KIR2DS4
LAIR1 FOLH1B UBE3B ELAVL3 TSHZ2 RNF123 AIPL1 ZNF205 IL10 PCMTD2 BGN COXFA4L2 KBTBD4 STIM1 ZNF185 RNASE2 AQP9
